# Down-regulated Soluble Proteins In Cerebellum Of 12 Wk R6/2 Mice PXD004973

Organism: Homo sapiens
Source: Enrichr library HDSigDB Human 2021
Set type: gene signatures collected for Huntington's disease research
Resource: https://www.hdinhd.org/

Genes (339):
ABCB1, ABCB4, ACTB, ACTC1, ACTG1, ACVR1C, ACY1, ADAM9, ADGRE1, AGAP3, AGFG1, AHSG, AIF1, ANXA7, APOA1, APOA2, APOBR, AQP4, ARF5, ARHGAP26, ARHGAP27, ARHGDIA, ARL5B, ARL5C, ARPC5L,
ASPSCR1, ATP2A3, ATP2B2, ATP2B4, ATP5F1D, ATP5IF1, ATP5PF, ATP6V0D2, ATP6V1G2, BAIAP2, BARD1, BASP1, BBIP1, BCAP29, BCAP31, BCL2L13, BIRC2, BIRC3, BLVRA, BOLA1, BRD1, BRI3BP, BRK1, BSG, C1QBP,
CA8, CALB1, CALD1, CALM1, CALM2, CALM3, CALU, CAMK2A, CAMK2N1, CAMKK2, CAPRIN1, CAPZB, CARTPT, CCDC187, CCDC40, CDCA3, CDHR4, CDKN1C, CEP135, CEP70, CHCHD1, CIAPIN1, CLDN11, CLINT1, CLIP1,
CLIP2, CLMN, CLTB, CNBP, COA4, COTL1, COX7C, CPLX1, CPNE9, CRYAB, CS, CTSE, CTTN, CYB5B, CYSTM1, DAGLA, DDT, DDTL, DDX19A, DDX19B, DEF6, DGKZ, DLG2, DMD, DNAH5,
DNAJA2, DNER, DNPH1, DPH6, EDEM2, EEF1D, EFNA2, EIF1, EIF1AD, EIF4EBP2, EIF4H, ELF3, EPS8L2, ERC1, ERC2, ERP29, ESAM, EXOC7, EXOSC3, FABP5, FABP5P3, FDPS, FXR2, G6PD, GABARAP,
GABBR2, GAP43, GCSH, GDPD1, GNAI1, GNG2, GPM6A, GPRIN1, GRID2, GRIN2D, GRIPAP1, GSTM1, GSTM5, H1-1, HBE1, HIF1A, HNRNPDL, HNRNPF, HOMER3, HOPX, HPCAL4, HSP90AB1, HSP90AB3P, HSPG2, IL36G,
IMMT, IQSEC2, ITPKA, KCNIP4, KCTD12, KDM3A, KIAA1217, KIFC1, KLC2, KLHL25, KRT27, KRT28, L3MBTL3, LASP1, LEF1, LIN7A, LIN7C, LMNB1, LRP6, LRPAP1, LRRC28, LRRC42, M6PR, MAN2A1, MAP2,
MAP3K15, MAP4, MAPK8, MAPRE3, MARK3, MCFD2, MCM3, MCM4, MCM7, MFSD6, MOCS2, MRPS15, MRPS9, MSMO1, MST1R, MT-ND3, MTMR11, MTSS1, MTSS2, MTURN, MVD, MYL12A, MYL12B, MYL6B, NAPA,
NCAM1, NDC80, NDUFB8, NDUFV3, NECAP1, NEFM, NME3, NOS1, NPTN, NR2C1, NT5C, NTAQ1, NUCB1, NUP93, PACSIN1, PALD1, PALM2AKAP2, PARP14, PATJ, PCP2, PCYT2, PDAP1, PDCD5, PDXP, PEA15,
PHYHIP, PI4K2B, PKIA, PLCB4, PLD1, PLEKHD1, PPP1R12C, PPP1R16B, PPP2R3C, PRKCG, PTMA, PTX3, PVALB, PYGL, RAB6B, RAP1A, RBX1, RGS8, RNGTT, RPH3A, RPLP2, RPS27, RPS28, RPS8, RRAGD,
RSPH4A, SDC3, SEPTIN3, SEPTIN7, SERBP1, SERINC1, SERPINA3, SH3GLB2, SIPA1, SIRAL1, SIRAL2, SIRT2, SLC1A6, SLC35B4, SLC6A6, SLC6A9, SLC7A14, SLC8A2, SMIM1, SMN1, SMN2, SNAP25, SNCA, SNRNP35, SNX25,
SORBS1, SPTB, SPTBN2, SRI, SRL, SRSF1, STRN3, STUM, STX17, STX1B, STX2, STX7, SYT12, SZRD1, TAPBPL, TAX1BP3, TBCB, TCF7, TCF7L2, TESC, TGFBR1, THADA, THRAP3, THSD4, TIAL1,
TIMM13, TMED9, TMEM106B, TMEM266, TMPRSS11CP, TMPRSS13, TMSB15A, TMSB4X, TOM1L2, TOR1AIP1, TOR4A, TPM1, TPM2, TPM4, TPPP2, TPPP3, TRPS1, TWF2, UBQLN2, UNC93B1, UQCR10, VAMP2, VAMP4, VAMP8, VGF,
VPS28, VSNL1, WBP11, XKR7, XYLT1, YTHDF3, YWHAE, YWHAG, YWHAH, YWHAQ, ZBTB3, ZCCHC13, ZFYVE16, ZSCAN25
